# MCF7 REGORAFENIB 10UM 24H

Organism: Homo sapiens
Source: Enrichr library Sciplex Drug Perturbation Signatures 2025
Set type: genes differentially expressed after treatment with a drug or compound
Resource: https://jaspar.elixir.no/

Up-regulated or higher (500):
GPBP1, SENP7, KMT5B, EMSY, RPL14, PCNX1, GDNF, PUM1, NKTR, RASA2, MIA3, ATP8B1, SLA2, CMBL, CDC73, SUPT20H, HNRNPF, BAIAP2L1, ESYT2, APBB2, LRRFIP2, USP8, PIK3CB, NELFA, UBE2H,
PRPF40A, ANXA7, REXO5, SMC5, AGAP1, DDX56, TAC4, RPL35A, IBTK, SLC7A6, ARHGEF4, CREBRF, NUMB, RILPL1, CNNM4, FLNA, RPL37, CEP95, CDC27, PRKRIP1, SYTL1, RPL28, HDLBP, N4BP2L2, PER3,
PHF21A, STK24, SAMD4A, KMT2C, TRIM37, DCAF5, CDC123, SORT1, RAP1B, TTC17, LPP, LRIG2, VPS13C, RREB1, ATXN2, MARK3, TANK, CTSD, RPL18A, PPP2R2A, CFDP1, RALGAPA2, TATDN1, PRRC2C, PAN3,
ERC2, RASSF3, DNAAF9, SEMA4D, TTC3, ERGIC1, DNM1, LARS1, SETD7, RSL24D1, PGCKA1, NR6A1, NUFIP2, RPS27, BCL7A, ARIH1, MARCHF7, CASC3, RBM47, DHX40, MAPK6, NOTCH3, TXNIP, HIF1A, TNRC6A,
DOP1B, MTMR3, CERS6, GM2A, ZNF821, DIP2A, PI4KA, DENND1A, PARD3B, CCDC125, RPS15, RUFY2, PTK2, PLXNB2, AK1, PUM2, HPRT1, CAPN7, TMCC1, SNX2, TRIM33, AMBRA1, MKNK2, SIL1, RPS12,
PTPRJ, DDB2, MARCHF5, SH3PXD2B, ENSA, OLA1, SMURF1, RPLP2, ARFGEF3, CPEB3, RPS8, NSD1, FUBP3, CMIP, RAB1A, PCED1B, RERE, ABCA2, AHNAK, CTTN, STRBP, DOCK6, RPS27A, RPS11, SHTN1,
ABL2, THOC2, DENND4A, RPL8, CLMN, TBC1D14, NT5C2, SLCO3A1, EXOC1, NCKAP1, DNA2, RNASEK, FTH1, RPS6KA3, MAPK9, SERINC5, ZDHHC7, HDAC8, SARS2, NUP107, DDX39B, SLC38A6, SLC25A29, TCERG1, COL18A1,
CLIP1, ZNRF3, ZMIZ1, EIF3E, SNED1, RPLP1, ZMYM5, SPPL2A, UBE2E2, RPS2, DENND4C, PARP6, SPPL3, HACD2, NEMF, SPECC1, EPB41L4B, RAD51B, ACTG1, IQGAP1, ACBD3, VEZT, EIF1, DIP2C, RAB6A,
OGA, CUEDC1, SQSTM1, RACK1, CELSR1, NSMCE2, HELZ, MON2, FTL, SOS2, AHI1, SCMH1, BCAS1, GOLGA4, ZFAND6, RPS29, IER5L, MNAT1, LGR4, FAM168B, BCAS3, AVL9, MPHOSPH9, NTN1, GRB2,
SREBF2, RNFT1, MEAF6, DDI2, ARID4B, COX8A, PRKCI, SLC3A2, MAP4, TTC28, MTF2, TPD52, WAC, LATS2, TENT2, TYW1, RTN3, ULK4, ANXA11, PTPN12, FAU, FNBP1, LIMK2, CHORDC1, SEC23A,
ARPC2, ZFAND3, RAB7A, FLNB, YARS1, LRMDA, MAPT, AUTS2, KMT2E, ERN1, KDM2A, SPG21, OSBPL6, RPL36, MAPKAPK2, ZYG11A, EEA1, ABCA3, TSPAN15, USP32, TPD52L1, EPB41, RPS28, BTBD7, MEF2A,
RAB40C, CBFB, UBA6, FNBP4, GATAD2A, IQCN, RPL37A, KDM4C, PAWR, TSC22D1, HECTD4, NCOR1, SLC25A13, ENAH, BCAM, RPS24, RPS20, PDS5A, EIF3H, RPS6KB1, TMEM192, GART, RPS21, TAOK3, RPS16,
KPNA1, VGLL4, DCLK1, PHC3, ANKRD11, RPS7, TRIO, RPL35, ATP5MG, SPIRE1, CACNG4, MTA3, METTL2A, SMARCA4, MTDH, ZNRF1, HACD3, RHOQ, RPS19, UBR5, TOM1L1, NCOA3, RAB11FIP3, WWTR1, CANX,
RAB21, TFRC, PSMG2, HSPB1, GPCPD1, RPL13A, PDXK, PRPF38B, XPOT, DNAJB6, ESRP1, S100A11, RAB3GAP1, SENP5, ZDHHC20, DCP2, APP, PPFIA1, FBXO42, LTAP1, GTF2IRD1, USP48, ATG4B, CNNM2, RPL12,
HMCN1, HIBCH, MTHFD1L, ETFA, PFDN4, PSIP1, PKP4, RNF213, PHKB, LRPPRC, SPAG9, ZZZ3, RPL10A, ZNF652, LGALS3, SLC44A2, OSBPL1A, RPS18, SNX6, GSK3B, DTNA, TBK1, SPG11, PAFAH1B1, MIS18BP1,
GDF15, LRBA, CELF1, PFDN5, CA12, TMSB10, SH3BP5, COX5A, ELP2, PLEKHA5, RPL29, SAMD12, RPL18, TERF2IP, MACROD2, UBE2B, MYOF, STK38, MBD5, WWC1, GAK, PABPC1, BCAS4, MLLT10, SPTAN1,
RPS9, ACBD6, RBM28, AARS1, GFPT1, CD63, USP3, MED12, NELFCD, ARHGAP12, CBFA2T2, PPP4R3A, SLC11A2, PIP5K1A, MKLN1, RNF149, ARHGAP44, RPL31, MAPK8IP3, DENR, RALGPS1, IARS1, GPR107, NAV1, NDUFAF2,
PTPRE, ARSG, CDC42SE2, DMGDH, MCM3AP, SYNGAP1, PIAS1, AP3B1, TBL1X, IST1, NFE2L1, RP9, SESN2, PDE7A, CLASP1, BCL2L1, BIRC6, CDC25C, GPR160, SNRPA1, EML4, ADAR, XPO1, OSBPL8, SRPK2,
GNAQ, GID8, PTEN, LARP1, COX15, SMG6, OCLN, BMERB1, HIPK3, MPP7, EEIG1, TACSTD2, NBAS, U2SURP, ATXN7, SEC24B, SAP130, MAP4K5, FBXW7, ZNF207, TESK2, PUS7, RXRA, RPS17, PXDN,
RPS5, TRPM7, UBE2I, TOP1, PPP1R9A, RPL15, WSB1, PPP1R13B, MRPL13, DYNC1H1, ATXN3, WDR20, CACUL1, FHIT, BSG, MICU1, ANKRD28, CREM, ACVR1, AFF4, PPP4R1, EMB, CNOT2, HSPA9, SEPTIN6

Down-regulated or lower (497):
ABHD2, ACACA, ACSL3, ACTN4, ADAMTS19, ADARB1, ADCY1, ADGRG6, ADGRV1, ADIPOR2, ADNP, AGR2, AKAP13, AKAP8L, ALCAM, ANK3, ANKS1B, ANLN, AP2M1, APOOL, APPBP2, APRT, AREG, ARFGEF1, ARID1A,
ARID2, ARL15, ARRB1, ARTN, ASCC3, ASH1L, ASPM, ATAD2, ATF7IP, ATG7, ATMIN, ATP2B1, ATP2B4, ATP5F1A, ATP8A2, ATRNL1, ATRX, ATXN1, ATXN7L1, B4GALT1, BASP1, BAZ1A, BBLN, BCL2, BCLAF1,
BDP1, BICD1, BICDL1, BMP7, BMPR2, BPTF, BRAF, BRCA2, BRD2, BRD4, BRI3BP, BRIP1, BRPF3, BUB1, CABIN1, CADPS2, CAP1, CAPZB, CASK, CASP8AP2, CBX5, CCDC170, CCN5, CCND1, CCT2,
CCT3, CCT5, CDC42, CDC50A, CDH18, CELSR2, CEMIP2, CENPE, CENPF, CENPP, CEP128, CEP350, CFAP44, CHLSN, CLIC4, CLSTN2, CNOT1, CNOT4, COP1, COPB1, COPE, COX4I1, COX6C, CPA6, CPNE3,
CREBBP, CSDE1, CSRP1, CTCF, CUL3, CUX1, CXXC5, CYB561, CYP1B1, CYP20A1, DARS1, DBI, DCAF11, DCPH1, DCTN4, DDX10, DDX5, DEK, DGKH, DHCR24, DHCR7, DHX9, DIAPH1, DIDO1, DKK1,
DLGAP5, DNMBP, DNPEP, DOCK1, DPYD, DSPP, DTNB, EHBP1, EIF4G1, EIF5AL1, EMC3, EMP2, ENO1, EPB41L5, EPC2, EPHA7, ESR1, EVL, EYA2, FAM120A, FAM174B, FBXL17, FGF12, FIGN, FOXA1,
FREM2, FUS, FUT8, FXYD3, FZR1, G3BP1, GALK2, GALNTL6, GAN, GAPDH, GATA3, GATAD2B, GBE1, GFRA1, GIGYF2, GLCCI1, GMEB1, GNAS, GOLGB1, GPATCH2, GPC6, GPR157, GPRC5A, GREB1, GREB1L,
GRIK5, GYS1, H2AC6, H2AZ1, H2BC5, H3-3B, HDGFL3, HECW2, HERC1, HID1, HIVEP2, HMGB1, HP1BP3, HS3ST3A1, HS6ST3, HSF1, HSP90AA1, HSPA8, HUWE1, IDH2, IER2, IFNAR1, IGF1R, IMMP2L, INPP4B,
IRF2BPL, IRS1, ITPR2, JAK1, JAK2, JUP, KANSL1L, KAT6B, KIF11, KIF13A, KIF14, KIF4A, KNL1, KPNB1, KRT18, KRT19, KRT8, LARGE1, LDHA, LDLR, LGALS12, LGALS3BP, LIN7A, LLGL2, LMBR1,
LRIG1, LRP10, LRP1B, LSG1, LTBP1, LY6E, MACF1, MALRD1, MAML3, MAP4K3, MAP4K4, MAPKAP1, MAST4, MBOAT1, MBTD1, MCM4, MED12L, MED13, MED13L, MEPCE, MKI67, MLLT3, MMP16, MRTFA, MTHFD1,
MXD4, MYH9, MYO1E, NAALADL2, NCAM2, NCAPD2, NCKAP5, NDC80, NECAB1, NFAT5, NFIB, NHERF1, NHSL1, NIPAL2, NIPBL, NME1, NONO, NOS1AP, NPAS3, NR2F2, NR3C1, NRDC, NRIP1, NSD2, NUP210,
NVL, OFD1, OPA3, OSBPL10, PACS1, PALLD, PARD3, PARD6B, PATJ, PAXIP1, PBX1, PBX3, PCLO, PCNT, PCNX2, PCNX4, PCYOX1, PCYT1A, PDPR, PERP, PFKL, PHF14, PHLPP2, PHPT1, PHTF1,
PIF1, PKM, PLEC, PLOD2, PLXDC2, PLXNA4, PMEPA1, PPM1E, PPP1CA, PPP1R21, PPP2R5C, PPP3CA, PRDX2, PRICKLE2, PRKCSH, PRKG1, PRLR, PROC, PRR11, PRSS23, PSEN1, PSMA4, PSMC5, PTMS, PTPN1,
PTPN18, PTPRG, PTPRK, R3HDM2, RABEP1, RABGAP1, RABGAP1L, RALY, RANBP17, RASSF8, RBL2, RBM4, RCC2, RCL1, RDX, RERG, RGS6, RHOD, RIPK1, RIPOR3, RMND1, RMND5B, RNF115, RPL4, RPN1,
RPN2, RPRD2, RRBP1, RRM2, RSRC1, RUNX1, SACK1B, SAMD1, SASH1, SATB2, SCAMP2, SCARB1, SCD, SCUBE2, SDK1, SEC11A, SEC23IP, SEMA3C, SENP6, SEPTIN9, SERINC3, SETD2, SFPQ, SFXN2, SGCG,
SIDT1, SIK3, SIPA1L1, SIPA1L3, SLC12A2, SLC1A5, SLC24A3, SLC25A25, SLC35E1, SLC38A1, SLC6A14, SMAD3, SMARCA5, SMARCB1, SMARCC2, SMIM14, SMYD3, SNTB2, SOCS4, SOD2, SOS1, SPATA13, SPG7, SPOP, SPTBN2,
SPTSSB, SQLE, SRSF4, SSR1, SSR2, STAG2, STARD13, STAT1, STAT3, STK38L, STXBP5, SUGP2, SULF2, SULT2B1, SURF4, SYAP1, SYNE2, SYNJ2, SYT1, SYTL2, SYTL4, TACC1, TADA3, TANC2, TBC1D8,
TBX2, TET2, TEX14, TFAP2C, TFF1, THADA, THBS1, THSD4, TIAM1, TM7SF2, TMBIM6, TMED3, TMEM150C, TMEM164, TMEM178B, TMEM64, TMOD3, TMPRSS4, TNRC18, TNRC6C, TOP2A, TPBG, TPI1, TPM3, TPM4,
TPR, TPT1, TRAM2, TRAPPC9, TRIM28, TRPS1, TSPAN14, TTLL10, TUBA1B, TUBB, TUBB4B, UBB, UBC, UBE2Z, UBR3, UBR4, UGDH, USP34, USP37, VANGL1, VAPB, VAV2, VMP1, VPS13B, VPS72,
WASHC5, WBP1L, WDR45, WEE1, WIPI2, WWOX, XBP1, XPR1, XRCC5, XXYLT1, YWHAB, YWHAE, YWHAZ, ZC3H4, ZCCHC14, ZDHHC12, ZFYVE16, ZMYND8, ZNF236, ZNF609, ZNF703, ZNF804B
